Enalapril
Homo sapiens, Enrichr library LINCS L1000 Chem Pert Consensus Sigs

Set type: genes differentially expressed after treatment with a drug or compound
Resource: https://maayanlab.cloud/sigcom-lincs/#/Download

Up-regulated or higher (244):
AGR2 AKR7A2 ALCAM ALDOA APLP2 APOBEC3B APOD AQP3 ARF3 ASPH ATAD2 ATP6V0E2 AURKB AUTS2 B4GAT1 BAD BANK1 BASP1 BAZ1A BIRC5 BRCA1 BRD3OS BSCL2 BST2 BUB1
C1RL C2CD2 CA12 CA2 CAPZB CCL19 CCNA2 CCNF CD14 CD40 CDC20 CDK4 CHGB CHN1 CHST1 CISD1 CKB CLDN8 CPNE1 CPS1 CRIP1 CRISPLD2 CRKL CTSB CXCL13
CXCL9 CYFIP1 DAXX DCLK1 DENND5A DEPDC1 DHTKD1 DIRAS3 DNAJC12 DSP ECI2 EEF1A2 EFNA4 EIF4G1 EIF5A EPCAM ERBB2 ESPL1 ESRP1 EXOSC7 FAM114A1 FAM13A FCGBP FOXA1 FTO
FUCA1 G0S2 G3BP2 GALNT7 GRB14 GTSE1 GZMK HAT1 HHEX HLA-DMB HLTF HOXC10 HOXC6 ID1 IFRD2 IGFBP4 IMPDH2 INA ING2 INHBB INSM1 IRX5 ITGB1BP1 ITPR1 JADE2
KCNN2 KIF20A KIF2C KIF4A KRT14 KRT15 KRT7 KYNU LMNB2 LRBA LUM MAGEA12 MAGEA3 MAGEA6 MALL MAP3K5 MAP7 MAPK13 MARCKS MARCKSL1 MDK MEPCE MLF1 MLPH MRPL40
MRPS2 MRTFB MYBL2 MYO5C NAAA NBPF10 NDN NDUFC1 NEBL NETO2 NFIC NGRN NKX2-1 NKX3-1 NQO1 NR2F1 NR4A2 NRGN NRIP1 NTRK2 NUCKS1 NUMA1 NUSAP1 NVL PACSIN3
PAEP PAICS PAN2 PASK PAX5 PBK PBX3 PCLO PCP4 PDAP1 PDE10A PDE2A PDE4B PDGFRL PDK4 PFKP PGAM1 PIP PKM PLAAT4 PLK1 PLPP2 POLG2 POLR2I POLR2K
PON3 PPP1R14B PPP3CA PRC1 PRKACB PRKAR2B PRPF19 PRPF4 PTBP1 PTDSS1 PUF60 QDPR RAB25 RAD23B RBM47 RFC2 RPH3AL RPN2 RTN3 S100A7 SCG5 SCNN1A SDC2 SELENOP SELL
SERPINB6 SERPINI1 SF3B2 SFPQ SLC39A4 SLC39A6 SLC39A8 SLC7A11 SMARCA1 SMARCD2 SMCO4 SORD SPTSSA SRD5A1 SRM STMN2 TACC3 TBC1D16 TBC1D4 TBC1D8 TBC1D9 TBL1X TCFL5 TCIM TCL1A
TFF1 TFF3 TKT TNC TNFSF13 TOB1 TOP2A TOX3 TRMT112 TSPAN13 TSPAN4 UAP1 UBE2C UBE2I UBE2S UCP2 USP13 VLDLR ZCCHC14

Down-regulated or lower (248):
ABCC5, ABHD4, ACSL4, ADA, ADAM9, ADGRG2, ADGRL2, ADH1B, ADH5, AKR1B10, ALDH1A2, ALDH8A1, AMIGO2, AMOTL2, ANXA1, ANXA4, AOC1, ARMCX1, ASPN, ATF3, ATP10B, ATP11B, ATP1A2, ATP8B1, AZU1,
BACH1, BAG3, BAMBI, BEX1, BGN, C1QTNF3, C4BPA, CAMP, CCL20, CCN2, CD55, CDH2, CDK7, CDKN1A, CEACAM6, CELF2, CEMIP, CFB, CFI, CHI3L1, CHIC2, CHRDL1, CLDN10, CLIC4, CLIC5,
COL2A1, COL5A2, COMP, COX7A2, CRP, CRYAB, CTSD, CTSE, CXCL1, CXCL2, CXCL3, CXCL8, CYP1A1, CYP1B1, CYP2J2, DAAM1, DACT1, DAPK1, DCN, DDIT3, DEFA4, DEPP1, DES, DHRS2, DIPK1A,
DKK3, DLX5, DMBT1, DMPK, DNAJB9, DOK5, DUSP11, ECM1, EDN1, EFEMP1, EIF1AY, ELANE, ELN, EMP1, ENC1, EPHB3, EXT1, F2RL1, FABP1, FABP5, FAR2, FCGR3B, FEZ1, FGFBP1, FGFR3,
FHL1, FHL2, FILIP1L, FMOD, FN1, FOS, FRZB, FXYD6, GADD45A, GALC, GATA6, GDPD5, GSDMB, HAPLN1, HIP1R, HMGCS1, HMOX1, HOPX, HP, HSD17B2, HSPA1A, HSPA2, HSPB8, HTRA1, ID4,
IER5, IL17RB, INPP4B, IPO13, ITGA7, ITGA8, ITGAM, JAG1, JUN, KANK1, KAT2B, KDM5D, KLHL21, KLK10, KRT23, LAMA4, LCN2, LGALS3, LGALS4, LIMS2, LRRC17, LXN, LYPD1, MECOM, MEST,
MFAP3L, MFGE8, MMP7, MN1, MPO, MYB, MYH11, MYOC, NCK1, NFATC3, NMRK1, NOTCH1, NT5E, OLFM4, OLR1, ORM1, P3H2, PAPSS2, PCK1, PDGFRA, PDZK1IP1, PELI1, PHLDA1, PHLDA3, PLA1A,
PLA2G2A, PLEKHM1, PLK2, PLN, PLSCR4, PMAIP1, PNMA2, PNMA8A, POSTN, PPM1B, PPP1R15A, PPP1R3C, PROM1, PRUNE2, PSTPIP2, PTGIS, PTPRD, QKI, QSOX1, RAB11FIP1, RAI14, RASGRP1, RCBTB2, REG1A, RGS4,
RHBDF1, RNASE3, RND3, RTN2, S100A8, S100P, SAMD4A, SCD5, SCRG1, SDC3, SEL1L3, SERPINA3, SERPINE2, SHB, SLC16A1, SLC24A3, SLC26A2, SLC46A3, SLC6A14, SLPI, SORBS1, SPINK1, SPRY2, SPRY4, SRGN,
STK38, STK38L, STON1, SULF1, SYT11, TACC1, TBPL1, TEK, THBS1, THBS2, TIMP3, TIPARP, TLR4, TMEM267, TPSAB1, TRAPPC6A, TRIB2, UBB, UGCG, VDAC1, VNN1, WIF1, ZNF586
